Organism: Homo sapiens
Source: Harmonizome dataset LINCS L1000 CMAP Chemical Perturbation Consensus Signatures
Set type: small molecule perturbation
Association: gene-small molecule associations by differential expression of gene following small molecule perturbation
Measurement: gene expression by L1000 assay

Increased expression (228):
SEC31B SLC25A38 CRKL TBX3 PTEN GLA PDK3 PHF21A ZSCAN32 DCP1A CASP9 HINFP SLC61A1 GORASP1 YIPF1 PDGFRL CA8 VWA5A WBP1L SULT1A1 UBAP1 CTPS2 LONRF3 MAPK10 AHCYL2
TENT5A ELAPOR1 INSR PRKRIP1 PDK4 SAT1 SULT1A2 WDR37 MCOLN3 TRADD TACC2 SLAMF8 NDUFB11 FOXO3 TERF2 ABCB7 IGBP1 ZKSCAN5 ATP5MF ACVR2B ACP6 NRIP3 ACVR2B-AS1 CTSH TTC39A
FAM184A TMEM164 LETMD1 PSEN1 GEM BIRC3 PNRC1 ATG14 SPRING1 TMEM135 COX15 ZNF506 TMEM242 ZDHHC11 FGD6 TBC1D12 SOD1 SAFB2 HGSNAT CSTF2 DIP2C WDR59 RPS28 CSNK1D RANBP10
MKLN1 NANS KDM5A BTRC TARBP2 RUFY3 MATCAP2 BRAF MLYCD PHKA2 CALCOCO1 USP18 ZNF292 CREB3L2 POLR2C ZC3HAV1 BCL2L14 TMF1 MRNIP MAGED1 TESK2 CPM PLD1 WDR19 TRIM52
PEX11A ACO1 NDUFA1 ANKZF1 SQSTM1 NR3C2 CPEB1 PLIN2 PARP12 NPL KIF13A LDAF1 ZBTB39 CCDC30 ZNF45 CPE HNRNPA1 PIN4 ABCC5 APOBEC1 RPS11 PSG7 CATSPERB G6PC2 NPRL2
WIPI2 BTN2A2 CRAT ZFX TPCN1 ENTREP1 PITPNC1 TRANK1 GRIA2 DCTN2 DNAJC12 RIPK1 CEP350 BIN3 EGLN1 ZNF143 SPATA6 UBE2L3 OAS1 ZNF253 XKR8 MTMR14 RCOR3 GNAZ ZNF222
PHKA1 PLEKHM1 ASB7 COQ7 PELI2 GCC1 CIB1 RNFT2 FRAT2 BRD2 USP11 SEC61G ESR1 EXD2 ANKRD13C-DT GCH1 NKRF HK2 OFD1 TFIP11 NARF ERCC4 MTCH1 PQBP1 ATP5MC2
CRY2 ARHGEF7 VLDLR SETD4 FBXL14 SIGLEC1 POP7 FICD ZNF10 PHC1 ARHGAP17 CGA MEPCE MX2 CPD ZNF208 FKBP4 HIC2 RSAD2 GULP1 CLN3 RETREG1 MCM9 IST1 CS
PNP LHPP PIERCE1 INTS11 ZCCHC2 FUCA1 NME3 KLHL26 KAT7 SPACA9 MKNK2 ADAP2 MFSD1 M6PR NALF2 CENPM ABRAXAS2 ABCD4 TNFAIP8 EPB41L3 PARP6 TNKS USP9X TGFBR1 PEF1
IQCK VPS13D CITED1

Decreased expression (440):
FUT1, DAGLA, RS1, HTR3B, GCNT4, CFHR5, HIC1, CASS4, PMS2P4, MEST, ABCA6, MTSS2, RFX1, RAB11B, MYH13, POU3F3, SOX14, TRPV4, POU6F2, MLLT1, ARHGAP28, CBARP, PHF24, NEUROG2, FGF18,
PACS1, SLC26A1, CCAR2, NCR1, SLC13A4, FETUB, SRY, PPIL6, CCDC134, CALML3, OXCT2, GAS8-AS1, ANKRD53, TFAP2A, AFDN-DT, MSC, PLEKHH3, PRKACA, CDH8, NEDD4, SLC9A3, OMP, LRRC3, GJA3, COL5A1,
CBX2, PLA2G2F, KCNQ4, ZNF814, CLSPN, NMUR1, PDGFB, ARTN, ITIH1, ATP8B3, TES, NHERF2, DOT1L, CYP2D7, ALPP, NPPC, PRRG3, RAB40C, RGS14, ACTN3, VAX2, ATP8A2, MTERF3, NR1I3, ROBO4,
GADD45A, RARG, TGOLN2, SET, PRDM8, TP73, BMP10, TONSL, EFNA2, OR2H1, NPR3, PKD1L1-AS1, IL4, PTH2R, EMX1, HCG9, CR1, PRKCG, GPALPP1, NUP160, EMILIN1, SLC25A32, OPRD1, ERBIN, SOX1,
DLGAP4, FGF8, MFAP2, WNT6, PITPNM3, FAT4, ATRNL1, PAX1, SLC38A4, HSD17B1, MDFI, POU4F3, PAK2, S100G, POTEKP, ACTR2, AANAT, TACR3, MAST1, ELOA2, PTK7, F9, KISS1, CFHR4, UTS2,
UPB1, KRT81, PDE7B, PCDHA6, PSMD5, OTOF, PVR, SLC6A11, GNGT1, NOTCH1, MUC6, STMN3, WDR3, DHX34, CASKIN2, STK4, H1-1, DUX4L8, NDST1, CELP, GSC2, PRRX2, FANCE, PLXNB3, C9,
RASIP1, CRYBA4, PAX7, TNFRSF4, TNNT1, HPR, SAA3P, ATXN3L, HROB, COL4A2, VCPKMT, MOB1A, MAL, RYR1, PROC, COL8A1, C8B, MRPL41, TMA16, LPAL2, KCNB2, ANKRD2, ENG, FFAR3, GNAT2,
NDOR1, SEH1L, AGER, FEZ1, CAV3, AGGF1, SOX15, WDHD1, LFNG, ACTR3, BAAT, ADARB2, ATG3, SEMA6B, APOBEC3A, FEZF2, TEAD3, BMP8B, MPPED1, CALY, ADGRA2, WNT7A, ZNRF4, MATN3, IL2,
LMNB1, OR10H2, FXYD7, MPIG6B, ROCK1, CRYBG2, CDX4, EXTL3, LAMB1, SOX18, GRIK3, PPP1R37, CPN2, HOXD12, TLX3, PIK3R2, ARFRP1, EHMT1, CRYGC, EXTL1, APCS, EEF1AKMT2, S100A4, PLG, DUSP21,
HNRNPH3, SBNO2, CDH13, PDE6H, ALX4, CACNA1E, SCRT1, ATN1, PEX5L, ZBTB7B, SIGMAR1, NTF3, HOXA4, KLK14, PTPN14, FRS3, SHANK1, CLDN9, FBXO24, AQP6, GAST, TMSB10, AQP5, KRTAP1-1, MYDGF,
GAS2, TNFRSF8, KCNK2, GREM2, PPP6R2, PDYN, SERBP1, RHO, TSSK2, CRX, CCNE1, GBX2, UBE2E3, PON1, PTMS, LDHA, MRPL24, GPR68, IL17B, KCTD12, NECTIN1, ST3GAL2, ALPL, MBL2, DYSF,
TIMCC, GJA8, FUT7, S1PR5, SRP9, IL3, VHL, TNS4, GJB5, AKR1C4, TBX1, ASCL2, SH3BP2, NECTIN3, DNAJB5, SPANXD, PRR15L, FOXRED2, NABP1, NTRK1, HCN2, VENTX, ELOVL6, IGF2-AS, IL5,
EFCC1, CCDC40, P2RX6, EHBP1L1, IL12RB1, ACOXL, RPIA, APOF, PPIP5K2, SRP72, DUSP2, PCDHA3, TCP11L1, NOS1, C8G, HSD17B8, RARA, TREX2, FCN2, SLFN12, PXDN, TGM1, CLCN2, CPNE6, YWHAE,
EPPK1, INHBB, WDR62, CSE1L, KCNN4, SLC4A10, PNOC, GRK1, HAO1, F2, C8A, GRP, ARHGEF1, SLC25A42, TPM4, CBLC, GABRR1, SARDH, OXT, E2F1, ATP5PB, CEND1, MRPS10, CETN3, OBSCN,
TNFRSF1B, GRIN2D, IL36A, SNRPB2, FGF3, RIOX2, ZNF81, GAS2L1, CHRM3, SMTN, KCNE2, TGM3, ACAA2, ZC3H13, KNG1, BYSL, FOXD2, ASCC3, HBE1, MMADHC, PCDHB8, NEK3, MRC2, MDH1, FCMR,
IBA57, OR1A2, PAPOLB, DKK2, JPH3, RHOD, KANK3, OR3A2, PLA2G2E, NRG1, MTMR7, TNNI2, STX11, SH3BP1, ZNF549, LRIT1, SPOCK3, BMP15, EFS, KCNF1, HOXA3, MMP17, SPMAP2, IL10, IKZF3,
GNRH2, GPR88, MROH7, SUCLA2, PSMA2, MED20, FAM182A, GALR2, DSG3, IGFBP4, KRT12, SST, IFNA1, CD19, RNF32, BUB1B, UMPS, CABP2, TBC1D29P, MTX2, TSSK1B, HTRA2, CDH7, MBL1P, CC2D1A,
PNMA3, DOK3, PDC, PDE6G, NEUROG3, SDC1, SLC36A1, UBTF, SMYD2, ADRB1, GALK1, PLD2, PYY2, GRK2, F13B

Set: BRD-K96280720
